Organism: Rattus norvegicus
Source: Enrichr library TG GATES 2020
Set type: genes differentially expressed in rat or human cells and tissues after a compound
Resource: https://toxico.nibiohn.go.jp/english/

Genes (31):
- Fbxw7 (F-box and WD repeat domain containing 7)
- Akr1c3l1 (aldo-keto reductase family 1 member C3-like 1)
- Psma7 (proteasome 20S subunit alpha 7)
- Ilf3 (interleukin enhancer binding factor 3)
- Kat2b (lysine acetyltransferase 2B)
- Fgf1 (fibroblast growth factor 1)
- Ammecr1l (AMMECR1 like)
- Anxa1 (annexin A1)
- Bckdhb (branched chain keto acid dehydrogenase E1 subunit beta)
- Lpin2 (lipin 2)
- Gcnt2 (glucosaminyl (N-acetyl) transferase 2)
- Cdkn1a (cyclin-dependent kinase inhibitor 1A)
- Tlk1 (tousled-like kinase 1)
- Hyal3 (hyaluronidase 3)
- Lpp (LIM domain containing preferred translocation partner in lipoma)
- Rbp1 (retinol binding protein 1)
- Ifit3 (interferon-induced protein with tetratricopeptide repeats 3)
- Senp7 (SUMO specific peptidase 7)
- Rtn4ip1 (reticulon 4 interacting protein 1)
- Coro1a (coronin 1A)
- Cyp4a8 (cytochrome P450, family 4, subfamily a, polypeptide 8)
- Rgs5 (regulator of G-protein signaling 5)
- BCL2A1A
- Gpm6a (glycoprotein m6a)
- Clca2 (chloride channel accessory 2)
- Panx1 (Pannexin 1)
- Plekha3 (pleckstrin homology domain containing A3)
- Ptprc (protein tyrosine phosphatase, receptor type, C)
- Ctps2 (CTP synthase 2)
- Tomt (transmembrane O-methyltransferase)
- Mgll (monoglyceride lipase)

Gene list: 28d ACA
